Organism: Homo sapiens
Source: Harmonizome dataset DeepCoverMOA Drug Mechanisms of Action
Set type: drug perturbation
Association: gene-small molecule associations by differential expression of gene following small molecule perturbation
Measurement: protein expression by mass spectrometry

High expression (100):
PTMA, RWDD1, PAIP2, CCDC57, TSR2, ZNF428, SMO, PTMS, NAA38, CLNS1A, AKT1S1, ANP32A, RPL36AL, GTF2A1, RCN2, CRYBG2, NDUFAB1, RPLP2, BAIAP2, RPL36A, COMMD8, UBE2H, AURKAIP1, SBSN, ZXDB,
AZGP1, RMI2, ARL2BP, RPLP1, PPP1R2, GID8, FAU, CENPH, SDC1, ERMARD, PEX5, PLCB4, DES, VIM, NES, POLQ, RPS26, ZNF273, NAP1L1, CHAC1, GINS4, MYH3, AAGAB, CBY1, TPM4,
SLX4, TSEN15, HGH1, NASP, TBX3, UBE2R2, CCNF, CDC34, NAA40, RPS27A, DMAC2L, C5orf22, CCNDBP1, TIPE1, FARP2, EEF2KMT, PHLDB3, HSBP1, PDCD5, F13A1, UQCRH, PMS2, TULP3, BCL2L12, UQCC6,
ANKRD13C, MCTS2, ATXN2, PDP2, AIRIM, SUPT7L, TPM3, ARHGEF37, PPP1R26, SKP2, POMP, LLPH, FAM177A1, SLC6A6, LYSMD3, PHLDA3, CALU, CALCOCO1, NOP16, ZRANB1, RPL27A, FNIP1, KIF1B, CPAP, HACD1

Low expression (98):
GREB1, CFAP57, SAXO6, RPAIN, DLG1, DRC9, C1QTNF3, RTN2, TICAM1, MCF2L, NOLC1, DHRS3, TTYH3, PAH, VGF, ZNF175, DNAH1, DCLK2, TMT1A, CYP24A1, ATG13, METTL22, TLE5, SEMA3B, REV3L,
CTSB, DNAAF9, CUX2, MALRD1, CYP1A1, ALKBH5, MT-CO1, APOE, MCEE, GALNT4, AGTRAP, ZNF91, PLAUR, CREB3L2, LTBP3, CETN1, KLK6, ZNF646, BPTF, CLDN3, DNAH6, PRDX1, TMPO, CETN2, SMIM19,
LRFN4, ALDH1A1, WHR1, DST, GDF15, GVINP1, STEAP2, KLK7, SIGIRR, ZBTB44, HYKK, IFI35, CLN3, HROB, TFCP2L1, NCOR1, GLRX5, IFIH1, PDCD4, LAMA3, CNIH4, LIX1L, GPRC5B, MAP2K5, MICOS10,
ATOX1, PDE2A, MT1X, S100A6, COXFA4, HACE1, H3C1, RTL6, SNRPD1, ZNF548, GLMP, HAS3, F2, AGPAT4, POFUT3, FUBP1, ARSD, GSE1, FHIT, ATP9A, NRIP1, ALG6, CPEB4

Gene set: Rofecoxib
Link: https://pubchem.ncbi.nlm.nih.gov/compound/5090
